Gene set: BRD-K36737713_-666_A375_6.0_h_10.0_um
Species: Homo sapiens
Database: Harmonizome dataset LINCS L1000 CMAP Signatures of Differentially Expressed Genes for Small Molecules
Set type: small molecule perturbation
Association: gene-small molecule associations by differential expression of gene following small molecule perturbation
Measurement: gene expression by L1000 assay

Increased expression (37):
- CGRRF1 (cell growth regulator with ring finger domain 1)
- SRGN (serglycin)
- H2BC12 (H2B clustered histone 12)
- VCAM1 (vascular cell adhesion molecule 1)
- TMEM176B (transmembrane protein 176B)
- CTSL (cathepsin L)
- CA2 (carbonic anhydrase 2)
- CDKN1A (cyclin dependent kinase inhibitor 1A)
- BAG3 (BAG cochaperone 3)
- CD200 (CD200 molecule)
- PIR (pirin)
- NAMPT (nicotinamide phosphoribosyltransferase)
- TXNRD1 (thioredoxin reductase 1)
- H1-2 (H1.2 linker histone, cluster member)
- HSPH1 (heat shock protein family H (Hsp110) member 1)
- UGDH (UDP-glucose 6-dehydrogenase)
- SCG5 (secretogranin V)
- CACYBP (calcyclin binding protein)
- MRPL18 (mitochondrial ribosomal protein L18)
- GCLM (glutamate-cysteine ligase modifier subunit)
- H2AC6 (H2A clustered histone 6)
- SLC7A11 (solute carrier family 7 member 11)
- ME1 (malic enzyme 1)
- DNAJB1 (DnaJ heat shock protein family (Hsp40) member B1)
- MS4A6A (membrane spanning 4-domains A6A)
- DNAJB4 (DnaJ heat shock protein family (Hsp40) member B4)
- H2BC12L (H2B clustered histone 12 like)
- HERPUD1 (homocysteine inducible ER protein with ubiquitin like domain 1)
- SQSTM1 (sequestosome 1)
- HMOX1 (heme oxygenase 1)
- 1060P11.3
- HSPA6 (heat shock protein family A (Hsp70) member 6)
- S100A8 (S100 calcium binding protein A8)
- PRKAR2B (protein kinase cAMP-dependent type II regulatory subunit beta)
- ZNF410 (zinc finger protein 410)
- CSRP1 (cysteine and glycine rich protein 1)
- AKR1C1 (aldo-keto reductase family 1 member C1)

Decreased expression (15):
ENPP2, IFITM3, SEPTIN9, IGFBP7, IGFBP3, OPHN1, PEG10, TIMP3, IGF1R, GNAS, CAV2, RIN2, TNS3, PLK1, CCN2
